GSE86021 1 V 3 CRENOLANIB MOUSE
Mus musculus, Enrichr library RummaGEO DrugPerturbations 2025

Study: GSE86021
Set type: genes differentially expressed after treatment with a drug or compound
Resource: https://rummageo.com/

Up-regulated or higher (145):
- Abhd12 (abhydrolase domain containing 12)
- Ankle2 (ankyrin repeat and LEM domain containing 2)
- Ankrd55 (ankyrin repeat domain 55)
- Ap4e1 (adaptor-related protein complex AP-4, epsilon 1)
- Arhgef12 (Rho guanine nucleotide exchange factor 12)
- Arhgef5 (Rho guanine nucleotide exchange factor 5)
- Arl4c (ADP-ribosylation factor-like 4C)
- Aurkb (aurora kinase B)
- Bfar (bifunctional apoptosis regulator)
- Bscl2 (BSCL2 lipid droplet biogenesis associated, seipin)
- Ccdc14 (coiled-coil domain containing 14)
- Ccdc171 (coiled-coil domain containing 171)
- Cdc42bpa (CDC42 binding protein kinase alpha)
- Cdk8 (cyclin dependent kinase 8)
- Cfap97 (cilia and flagella associated protein 97)
- Chd1 (chromodomain helicase DNA binding protein 1)
- Chtf18 (CTF18, chromosome transmission fidelity factor 18)
- Clint1 (clathrin interactor 1)
- Col8a1 (collagen, type VIII, alpha 1)
- Colgalt1 (collagen beta(1-O)galactosyltransferase 1)
- Crnkl1 (crooked neck pre-mRNA splicing factor 1)
- Cryl1 (crystallin, lambda 1)
- Ctr9 (CTR9 homolog, Paf1/RNA polymerase II complex component)
- Ctsl (cathepsin L)
- Ddx17 (DEAD box helicase 17)
- Dhcr24 (24-dehydrocholesterol reductase)
- Dhx38 (DEAH-box helicase 38)
- Dhx57 (DExH-box helicase 57)
- Diaph2 (diaphanous related formin 2)
- Dkk2 (dickkopf WNT signaling pathway inhibitor 2)
- Dnd1 (DND microRNA-mediated repression inhibitor 1)
- Eef1a1 (eukaryotic translation elongation factor 1 alpha 1)
- Eef1b2 (eukaryotic translation elongation factor 1 beta 2)
- Efhd2 (EF hand domain containing 2)
- Egln1 (egl-9 family hypoxia-inducible factor 1)
- Ext1 (exostosin glycosyltransferase 1)
- Fam13b (family with sequence similarity 13, member B)
- Fkbp5 (FK506 binding protein 5)
- Flrt2 (fibronectin leucine rich transmembrane protein 2)
- Fubp1 (far upstream element (FUSE) binding protein 1)
- Rufy3 (RUN and FYVE domain containing 3)
- Gadd45a (growth arrest and DNA-damage-inducible 45 alpha)
- Ganc (glucosidase, alpha; neutral C)
- Garem1 (GRB2 associated regulator of MAPK1 subtype 1)
- Gin1 (gypsy retrotransposon integrase 1)
- Gls (glutaminase)
- Gnai2 (G protein subunit alpha i2)
- Gns (glucosamine (N-acetyl)-6-sulfatase)
- Gpnmb (glycoprotein (transmembrane) nmb)
- Hnrnpab (heterogeneous nuclear ribonucleoprotein A/B)
- Hnrnph1 (heterogeneous nuclear ribonucleoprotein H1)
- Hsp90ab1 (heat shock protein 90 alpha (cytosolic), class B member 1)
- Igfbp4 (insulin-like growth factor binding protein 4)
- Il15ra (interleukin 15 receptor, alpha chain)
- Kif24 (kinesin family member 24)
- Klf5 (Kruppel-like transcription factor 5)
- Knl1 (kinetochore scaffold 1)
- Lig4 (ligase IV, DNA, ATP-dependent)
- Lrrc8e (leucine rich repeat containing 8 family, member E)
- Lsm11 (U7 snRNP-specific Sm-like protein LSM11)
- Maco1 (macoilin 1)
- Man2a1 (mannosidase 2, alpha 1)
- Marcks (myristoylated alanine rich protein kinase C substrate)
- Mgp (matrix Gla protein)
- Mysm1 (myb-like, SWIRM and MPN domains 1)
- Nabp1 (nucleic acid binding protein 1)
- Nedd4 (neural precursor cell expressed, developmentally down-regulated 4)
- Nipbl (NIPBL cohesin loading factor)
- Nlrc3 (NLR family, CARD domain containing 3)
- Nol10 (nucleolar protein 10)
- Nopchap1 (NOP protein chaperone 1)
- Nr2f1 (nuclear receptor subfamily 2, group F, member 1)
- Nrn1 (neuritin 1)
- Nsa2 (NSA2 ribosome biogenesis homolog)
- Odf2l (outer dense fiber of sperm tails 2-like)
- Osbp (oxysterol binding protein)
- Otx1 (orthodenticle homeobox 1)
- Pcdh19 (protocadherin 19)
- Pdpk1 (3-phosphoinositide dependent protein kinase 1)
- Pds5b (PDS5 cohesin associated factor B)
- Peli3 (pellino 3)
- Phldb2 (pleckstrin homology like domain, family B, member 2)
- Pla2g15 (phospholipase A2, group XV)
- Plk3 (polo like kinase 3)
- Pmepa1 (prostate transmembrane protein, androgen induced 1)
- Ppp2ca (protein phosphatase 2 (formerly 2A), catalytic subunit, alpha isoform)
- Ppp2r5e (protein phosphatase 2, regulatory subunit B', epsilon)
- Ppp3ca (protein phosphatase 3, catalytic subunit, alpha isoform)
- Primpol (primase and polymerase (DNA-directed))
- Prkca (protein kinase C, alpha)
- Pkd2 (polycystin 2, transient receptor potential cation channel)
- Ptpn23 (protein tyrosine phosphatase, non-receptor type 23)
- Qars1 (glutaminyl-tRNA synthetase 1)
- Rack1 (receptor for activated C kinase 1)
- Rapgef1 (Rap guanine nucleotide exchange factor (GEF) 1)
- Rb1cc1 (RB1-inducible coiled-coil 1)
- Rnf128 (ring finger protein 128)
- Rnf166 (ring finger protein 166)
- Rnf213 (ring finger protein 213)
- Rpl12 (ribosomal protein L12)
- Rpl19 (ribosomal protein L19)
- Rpl23 (ribosomal protein L23)
- Rpl24 (ribosomal protein L24)
- Rpl39 (ribosomal protein L39)
- Rpl7 (ribosomal protein L7)
- Rplp1 (ribosomal protein lateral stalk subunit P1)
- Rplp2 (ribosomal protein lateral stalk subunit P2)
- Rps10 (ribosomal protein S10)
- Rps15 (ribosomal protein S15)
- Rps2 (ribosomal protein S2)
- Rps20 (ribosomal protein S20)
- Rps21 (ribosomal protein S21)
- Rpsa (ribosomal protein SA)
- Rybp (RING1 and YY1 binding protein)
- S100a4 (S100 calcium binding protein A4)
- Scaf11 (SR-related CTD-associated factor 11)
- Sclt1 (sodium channel and clathrin linker 1)
- Septin11 (septin 11)
- Sgip1 (SH3-domain GRB2-like (endophilin) interacting protein 1)
- Slc38a6 (solute carrier family 38, member 6)
- Slc4a3 (solute carrier family 4 (anion exchanger), member 3)
- Slc8a1 (solute carrier family 8 (sodium/calcium exchanger), member 1)
- Sltm (SAFB-like, transcription modulator)
- Smarcc1 (SWI/SNF related BAF chromatin remodeling complex subunit C1)
- Smarcd1 (SWI/SNF related BAF chromatin remodeling complex subunit D1)
- Sptbn1 (spectrin beta, non-erythrocytic 1)
- Taf1c (TATA-box binding protein associated factor, RNA polymerase I, C)
- Tmcc3 (transmembrane and coiled coil domains 3)
- Tmem170 (transmembrane protein 170)
- Tmem184a (transmembrane protein 184a)
- Tmem191 (transmembrane protein 191)
- Trappc8 (trafficking protein particle complex 8)
- Trim44 (tripartite motif-containing 44)
- Trpt1 (tRNA phosphotransferase 1)
- Ttc3 (tetratricopeptide repeat domain 3)
- Ttc39a (tetratricopeptide repeat domain 39A)
- Ube3a (ubiquitin protein ligase E3A)
- Usp1 (ubiquitin specific peptidase 1)
- Usp42 (ubiquitin specific peptidase 42)
- Ydjc (YdjC homolog (bacterial))
- Yy1 (YY1 transcription factor)
- Zcchc14 (zinc finger, CCHC domain containing 14)
- Zfp41 (zinc finger protein 41)
- Zmat3 (zinc finger matrin type 3)
- Znrf1 (zinc and ring finger 1)

Down-regulated or lower (64):
- 4933427D14Rik (RIKEN cDNA 4933427D14 gene)
- Actb (actin, beta)
- Aldoa (aldolase A, fructose-bisphosphate)
- Atg9a (autophagy related 9A)
- Atp6v1g1 (ATPase, H+ transporting, lysosomal V1 subunit G1)
- Bbs12 (Bardet-Biedl syndrome 12)
- Bsg (basigin)
- Ccm2 (cerebral cavernous malformation 2)
- Cd63 (CD63 antigen)
- Cdca7l (cell division cycle associated 7 like)
- Cdk2ap2 (cyclin dependent kinase 2 associated protein 2)
- Cib1 (calcium and integrin binding 1)
- Clybl (citrate lyase beta like)
- Col1a1 (collagen, type I, alpha 1)
- Cope (coatomer protein complex, subunit epsilon)
- Cox4i1 (cytochrome c oxidase subunit 4I1)
- Eif4ebp1 (eukaryotic translation initiation factor 4E binding protein 1)
- Fdps (farnesyl diphosphate synthetase)
- Fth1 (ferritin heavy polypeptide 1)
- FTL
- Gemin5 (gem nuclear organelle associated protein 5)
- Hip1r (huntingtin interacting protein 1 related)
- Hus1 (HUS1 checkpoint clamp component)
- Inpp5b (inositol polyphosphate-5-phosphatase B)
- Jmjd8 (jumonji domain containing 8)
- Kcnk2 (potassium channel, subfamily K, member 2)
- Lgals1 (lectin, galactose binding, soluble 1)
- M1ap (meiosis 1 associated protein)
- Matcap1 (microtubule associated tyrosine carboxypeptidase 1)
- Mif (macrophage migration inhibitory factor (glycosylation-inhibiting factor))
- Psap (prosaposin)
- Mutyh (mutY DNA glycosylase)
- Nans (N-acetylneuraminic acid synthase (sialic acid synthase))
- Nfrkb (nuclear factor related to kappa B binding protein)
- Nsun5 (NOL1/NOP2/Sun domain family, member 5)
- Nuak2 (NUAK family, SNF1-like kinase, 2)
- Nudt7 (nudix hydrolase 7)
- Nupr1 (nuclear protein transcription regulator 1)
- Pcolce (procollagen C-endopeptidase enhancer protein)
- Pfdn5 (prefoldin 5)
- Pigb (phosphatidylinositol glycan anchor biosynthesis, class B)
- Pkm (pyruvate kinase, muscle)
- Rab35 (RAB35, member RAS oncogene family)
- Rad23a (RAD23 homolog A, nucleotide excision repair protein)
- Rhog (ras homolog family member G)
- Rpl13 (ribosomal protein L13)
- Rpl18a (ribosomal protein L18A)
- Rpl3 (ribosomal protein L3)
- Rpl41 (ribosomal protein L41)
- Rps18 (ribosomal protein S18)
- Rps19 (ribosomal protein S19)
- Rps19bp1 (ribosomal protein S19 binding protein 1)
- Rps27a (ribosomal protein S27A)
- Rps4x (ribosomal protein S4, X-linked)
- Rps5 (ribosomal protein S5)
- S100b (S100 protein, beta polypeptide, neural)
- Serf2 (small EDRK-rich factor 2)
- Smim3 (small integral membrane protein 3)
- St6galnac6 (ST6 (alpha-N-acetyl-neuraminyl-2,3-beta-galactosyl-1,3)-N-acetylgalactosaminide alpha-2,6-sialyltransferase 6)
- Tnni1 (troponin I, skeletal, slow 1)
- Tpi1 (triosephosphate isomerase 1)
- Txn1 (thioredoxin 1)
- Usp49 (ubiquitin specific peptidase 49)
- Wdr38 (WD repeat domain 38)
